Organism: Homo sapiens
Source: Enrichr library LINCS L1000 Chem Pert
Set type: genes differentially expressed after treatment with a drug or compound
Resource: https://clue.io/

Up-regulated or higher (137):
- RSRP1 (arginine and serine rich protein 1)
- H2AC25 (H2A clustered histone 25)
- MFAP5 (microfibril associated protein 5)
- EDN1 (endothelin 1)
- HLA-E (major histocompatibility complex, class I, E)
- VEGFA (vascular endothelial growth factor A)
- PTGER4 (prostaglandin E receptor 4)
- PAN2 (poly(A) specific ribonuclease subunit PAN2)
- MET (MET proto-oncogene, receptor tyrosine kinase)
- SH3BGRL (SH3 domain binding glutamate rich protein like)
- VDAC1 (voltage dependent anion channel 1)
- GSN (gelsolin)
- MN1 (MN1 proto-oncogene, transcriptional regulator)
- TNFSF10 (TNF superfamily member 10)
- SYF2 (SYF2 pre-mRNA splicing factor)
- GULP1 (GULP PTB domain containing engulfment adaptor 1)
- ZNF277 (zinc finger protein 277)
- TRIB1 (tribbles pseudokinase 1)
- CDC42BPA (CDC42 binding protein kinase alpha)
- MAN1A1 (mannosidase alpha class 1A member 1)
- MVP (major vault protein)
- CALCOCO1 (calcium binding and coiled-coil domain 1)
- GOLGA8A (golgin A8 family member A)
- YPEL5 (yippee like 5)
- CAV2 (caveolin 2)
- IDS (iduronate 2-sulfatase)
- SULT1A1 (sulfotransferase family 1A member 1)
- CAMLG (calcium modulating ligand)
- CCNG1 (cyclin G1)
- HBP1 (HMG-box transcription factor 1)
- DYNLT3 (dynein light chain Tctex-type 3)
- SLC25A6 (solute carrier family 25 member 6)
- GAS6 (growth arrest specific 6)
- LDOC1 (LDOC1 regulator of NFKB signaling)
- CFB (complement factor B)
- CAMK2N1 (calcium/calmodulin dependent protein kinase II inhibitor 1)
- FAM114A1 (family with sequence similarity 114 member A1)
- WDR45 (WD repeat domain 45)
- CAPG (capping actin protein, gelsolin like)
- IGBP1 (immunoglobulin binding protein 1)
- BNIP3L (BCL2 interacting protein 3 like)
- LRP10 (LDL receptor related protein 10)
- AMIGO2 (adhesion molecule with Ig like domain 2)
- FAM50A (family with sequence similarity 50 member A)
- ERBB2 (erb-b2 receptor tyrosine kinase 2)
- PLSCR4 (phospholipid scramblase 4)
- ERBB3 (erb-b2 receptor tyrosine kinase 3)
- TPM2 (tropomyosin 2)
- LETMD1 (LETM1 domain containing 1)
- RPL31 (ribosomal protein L31)
- HPGD (15-hydroxyprostaglandin dehydrogenase)
- N4BP2L1 (NEDD4 binding protein 2 like 1)
- KDM3A (lysine demethylase 3A)
- VPS13B (vacuolar protein sorting 13 homolog B)
- MEIS1 (Meis homeobox 1)
- PDCD4 (programmed cell death 4)
- CD55 (CD55 molecule (Cromer blood group))
- ADIRF (adipogenesis regulatory factor)
- TMPRSS3 (transmembrane serine protease 3)
- SLC35E2B (solute carrier family 35 member E2B)
- QARS
- PLK2 (polo like kinase 2)
- SAT1 (spermidine/spermine N1-acetyltransferase 1)
- BTG1 (BTG anti-proliferation factor 1)
- PBX1 (PBX homeobox 1)
- RND3 (Rho family GTPase 3)
- ARMCX1 (armadillo repeat containing X-linked 1)
- LGALS8 (galectin 8)
- NOP53 (NOP53 ribosome biogenesis factor)
- OGT (O-linked N-acetylglucosamine (GlcNAc) transferase)
- ANKRA2 (ankyrin repeat family A member 2)
- RAP1GAP (RAP1 GTPase activating protein)
- POLD4 (DNA polymerase delta 4, accessory subunit)
- NT5E (5'-nucleotidase ecto)
- LEPR (leptin receptor)
- MXRA7 (matrix remodeling associated 7)
- SEL1L3 (SEL1L family member 3)
- ZKSCAN1 (zinc finger with KRAB and SCAN domains 1)
- PAPSS2 (3'-phosphoadenosine 5'-phosphosulfate synthase 2)
- FAXDC2 (fatty acid hydroxylase domain containing 2)
- CDK19 (cyclin dependent kinase 19)
- TSC22D1 (TSC22 domain family member 1)
- ANKRD36B (ankyrin repeat domain 36B)
- ATP9A (ATPase phospholipid transporting 9A)
- GSDMB (gasdermin B)
- FOXO4 (forkhead box O4)
- FHL1 (four and a half LIM domains 1)
- EIF2S3 (eukaryotic translation initiation factor 2 subunit gamma)
- MTMR11 (myotubularin related protein 11)
- MSLN (mesothelin)
- TRIM2 (tripartite motif containing 2)
- MEF2C (myocyte enhancer factor 2C)
- TPP1 (tripeptidyl peptidase 1)
- TMC5 (transmembrane channel like 5)
- SLC38A2 (solute carrier family 38 member 2)
- GRAMD2B (GRAM domain containing 2B)
- OBSL1 (obscurin like cytoskeletal adaptor 1)
- CLIC3 (CLIC family member 3)
- CCNG2 (cyclin G2)
- OFD1 (OFD1 centriole and centriolar satellite protein)
- MAGED2 (MAGE family member D2)
- ASS1 (argininosuccinate synthase 1)
- DEPP1 (DEPP autophagy regulator 1)
- MT1X (metallothionein 1X)
- PCK1 (phosphoenolpyruvate carboxykinase 1)
- C1RL (complement C1r subcomponent like)
- WDTC1 (WD and tetratricopeptide repeats 1)
- IRS2 (insulin receptor substrate 2)
- EIF4B (eukaryotic translation initiation factor 4B)
- CLIC5 (CLIC family member 5)
- KLHL24 (kelch like family member 24)
- SCNN1A (sodium channel epithelial 1 subunit alpha)
- SLC2A10 (solute carrier family 2 member 10)
- KRT23 (keratin 23)
- ANXA4 (annexin A4)
- ANKRD10 (ankyrin repeat domain 10)
- KRT7 (keratin 7)
- USP34 (ubiquitin specific peptidase 34)
- PTEN (phosphatase and tensin homolog)
- MXI1 (MAX interactor 1, dimerization protein)
- ZNF91 (zinc finger protein 91)
- GPR137B (G protein-coupled receptor 137B)
- EFNA1 (ephrin A1)
- BHLHE41 (basic helix-loop-helix family member e41)
- NUPR1 (nuclear protein 1, transcriptional regulator)
- IGFBP7 (insulin like growth factor binding protein 7)
- LXN (latexin)
- SKAP2 (src kinase associated phosphoprotein 2)
- SEMA3C (semaphorin 3C)
- HOXA5 (homeobox A5)
- BACE2 (beta-secretase 2)
- GOLGA8B (golgin A8 family member B)
- ASAH1 (N-acylsphingosine amidohydrolase 1)
- TSPAN31 (tetraspanin 31)
- NDRG1 (N-myc downstream regulated 1)
- BEX4 (brain expressed X-linked 4)
- ORAI3 (ORAI calcium release-activated calcium modulator 3)

Down-regulated or lower (147):
- DNAJC9 (DnaJ heat shock protein family (Hsp40) member C9)
- ECT2 (epithelial cell transforming 2)
- ABCC5 (ATP binding cassette subfamily C member 5)
- MYBL2 (MYB proto-oncogene like 2)
- FOXM1 (forkhead box M1)
- RRM1 (ribonucleotide reductase catalytic subunit M1)
- CDCA3 (cell division cycle associated 3)
- DBF4 (DBF4-CDC7 kinase regulatory subunit)
- MCM4 (minichromosome maintenance complex component 4)
- PSME3 (proteasome activator subunit 3)
- ODC1 (ornithine decarboxylase 1)
- SPAG5 (sperm associated antigen 5)
- NUP205 (nucleoporin 205)
- LTF (lactotransferrin)
- PDHX (pyruvate dehydrogenase complex component X)
- TK1 (thymidine kinase 1)
- NAT10 (N-acetyltransferase 10)
- BOP1 (BOP1 ribosomal biogenesis factor)
- SMC4 (structural maintenance of chromosomes 4)
- CDC42 (cell division cycle 42)
- CCNA2 (cyclin A2)
- S100A2 (S100 calcium binding protein A2)
- CDC45 (cell division cycle 45)
- FABP5 (fatty acid binding protein 5)
- DTL (denticleless E3 ubiquitin protein ligase adapter)
- CDCA4 (cell division cycle associated 4)
- PHGDH (phosphoglycerate dehydrogenase)
- LRRC59 (leucine rich repeat containing 59)
- CDC25A (cell division cycle 25A)
- TPX2 (TPX2 microtubule nucleation factor)
- CD320 (CD320 molecule)
- PLK1 (polo like kinase 1)
- LMNB2 (lamin B2)
- NME1 (NME/NM23 nucleoside diphosphate kinase 1)
- GAL (galanin and GMAP prepropeptide)
- ASF1A (anti-silencing function 1A histone chaperone)
- JPT1 (Jupiter microtubule associated homolog 1)
- LSM5 (LSM5 homolog, U6 small nuclear RNA and mRNA degradation associated)
- POLD2 (DNA polymerase delta 2, accessory subunit)
- POLR3K (RNA polymerase III subunit K)
- NDC1 (NDC1 transmembrane nucleoporin)
- CDCA8 (cell division cycle associated 8)
- PPIF (peptidylprolyl isomerase F)
- HMGB2 (high mobility group box 2)
- CHST2 (carbohydrate sulfotransferase 2)
- COL1A2 (collagen type I alpha 2 chain)
- EIF4EBP1 (eukaryotic translation initiation factor 4E binding protein 1)
- BARD1 (BRCA1 associated RING domain 1)
- KIF15 (kinesin family member 15)
- SUV39H1 (SUV39H1 histone lysine methyltransferase)
- TACC3 (transforming acidic coiled-coil containing protein 3)
- DDX39A (DExD-box helicase 39A)
- TYMS (thymidylate synthetase)
- MAL (mal, T cell differentiation protein (MAL blood group))
- NCBP1 (nuclear cap binding protein subunit 1)
- RFC5 (replication factor C subunit 5)
- RRM2 (ribonucleotide reductase regulatory subunit M2)
- PARP2 (poly(ADP-ribose) polymerase 2)
- NEK2 (NIMA related kinase 2)
- PBK (PDZ binding kinase)
- CDKN3 (cyclin dependent kinase inhibitor 3)
- SPC25 (SPC25 component of NDC80 kinetochore complex)
- ASF1B (anti-silencing function 1B histone chaperone)
- UBE2C (ubiquitin conjugating enzyme E2 C)
- BIRC5 (baculoviral IAP repeat containing 5)
- NUSAP1 (nucleolar and spindle associated protein 1)
- GCLM (glutamate-cysteine ligase modifier subunit)
- IL1R2 (interleukin 1 receptor type 2)
- SPRR3 (small proline rich protein 3)
- COTL1 (coactosin like F-actin binding protein 1)
- CIT (citron rho-interacting serine/threonine kinase)
- YTHDF1 (YTH N6-methyladenosine RNA binding protein F1)
- FAH (fumarylacetoacetate hydrolase)
- CDC6 (cell division cycle 6)
- COL3A1 (collagen type III alpha 1 chain)
- AQP3 (aquaporin 3 (Gill blood group))
- YKT6 (YKT6 vesicular SNARE protein)
- DLGAP5 (DLG associated protein 5)
- TRIP13 (thyroid hormone receptor interactor 13)
- HSPA14 (heat shock protein family A (Hsp70) member 14)
- RPA3 (replication protein A3)
- RFC2 (replication factor C subunit 2)
- SRM (spermidine synthase)
- ZWINT (ZW10 interacting kinetochore protein)
- SHCBP1 (SHC binding and spindle associated 1)
- POLE2 (DNA polymerase epsilon 2, accessory subunit)
- MCM6 (minichromosome maintenance complex component 6)
- EPCAM (epithelial cell adhesion molecule)
- RFC3 (replication factor C subunit 3)
- FEN1 (flap structure-specific endonuclease 1)
- CDK1 (cyclin dependent kinase 1)
- POLA2 (DNA polymerase alpha 2, accessory subunit)
- MCAM (melanoma cell adhesion molecule)
- EZH2 (enhancer of zeste 2 polycomb repressive complex 2 subunit)
- CENPA (centromere protein A)
- HPRT1 (hypoxanthine phosphoribosyltransferase 1)
- ATAD2 (ATPase family AAA domain containing 2)
- NCAPG (non-SMC condensin I complex subunit G)
- NCAPG2 (non-SMC condensin II complex subunit G2)
- FOSL1 (FOS like 1, AP-1 transcription factor subunit)
- BUB1 (BUB1 mitotic checkpoint serine/threonine kinase)
- TUBG1 (tubulin gamma 1)
- CEP55 (centrosomal protein 55)
- CXCL14 (C-X-C motif chemokine ligand 14)
- CHEK1 (checkpoint kinase 1)
- GINS1 (GINS complex subunit 1)
- LBR (lamin B receptor)
- MAD2L1 (mitotic arrest deficient 2 like 1)
- SGCB (sarcoglycan beta)
- PAICS (phosphoribosylaminoimidazole carboxylase and phosphoribosylaminoimidazolesuccinocarboxamide synthase)
- COA1 (cytochrome c oxidase assembly factor 1)
- TMPO (thymopoietin)
- CENPU (centromere protein U)
- RANBP1 (RAN binding protein 1)
- MCM10 (minichromosome maintenance 10 replication initiation factor)
- APOBEC3B (apolipoprotein B mRNA editing enzyme catalytic subunit 3B)
- SKP2 (S-phase kinase associated protein 2)
- CKS1B (CDC28 protein kinase regulatory subunit 1B)
- SUB1 (SUB1 regulator of transcription)
- H2AX (H2A.X variant histone)
- MELK (maternal embryonic leucine zipper kinase)
- SLIRP (SRA stem-loop interacting RNA binding protein)
- KIF20A (kinesin family member 20A)
- CTNNAL1 (catenin alpha like 1)
- ATF5 (activating transcription factor 5)
- VRK1 (VRK serine/threonine kinase 1)
- PRC1 (protein regulator of cytokinesis 1)
- MCM2 (minichromosome maintenance complex component 2)
- NOLC1 (nucleolar and coiled-body phosphoprotein 1)
- RAD51 (RAD51 recombinase)
- ANP32E (acidic nuclear phosphoprotein 32 family member E)
- PPAT (phosphoribosyl pyrophosphate amidotransferase)
- PNP (purine nucleoside phosphorylase)
- TIAM1 (TIAM Rac1 associated GEF 1)
- CDC20 (cell division cycle 20)
- TTK (TTK protein kinase)
- AURKA (aurora kinase A)
- RFC4 (replication factor C subunit 4)
- CKS2 (CDC28 protein kinase regulatory subunit 2)
- MCM5 (minichromosome maintenance complex component 5)
- KIF4A (kinesin family member 4A)
- TIPIN (TIMELESS interacting protein)
- CHEK2 (checkpoint kinase 2)
- MCM3 (minichromosome maintenance complex component 3)
- OIP5 (Opa interacting protein 5)
- UBE2S (ubiquitin conjugating enzyme E2 S)
- GINS2 (GINS complex subunit 2)

Set: LJP005 HT29 24H-GDC-0980-3.33
